Organism: Homo sapiens
Source: BioGRID ORCS
Library: Human CRISPR Library v.1.1 (CRISPRn, knockout, Cas9)
Format: Pool, negative selection
Genes scored: 17995
Analysis: BAGEL
Hit criterion: Score.1 (Bayes Factor) > 0.0
Study: Behan FM (2019), PMID 30971826

Hits (1003):
RPL15, SF3B5, RPS8, WEE1, VPS25, UBL5, TUBB, THOC2, TARDBP, SSU72, SRP54, SRP19, SNRPG, SNRPF, SNRPE, SNRPD3, SNRPA1, RPS4X, RPS28, RPS23, RPS20, RPS19, RPS18, RPS15A, RPS15,
RPL34, RPL26, RPL18A, RAN, PUF60, PSMB1, PSMA6, PSMA3, PRPF38A, PRPF19, PPWD1, PHF5A, ORC6, SNU13, HSPE1, HMGCS1, H2BC9, H2BC3, EIF4A3, DHDDS, ATP6V1A, ATP6V0D1, ATP6V0C, ISCU, DTL,
RPL23, KCTD10, LSM5, RPL37A, SOX10, POLR2A, HSPA9, BANF1, SNRPD1, RPA3, PSMB3, UBE2I, RPA1, CDK1, RPL13, NUTF2, RGPD6, NCBP2, RPS11, RAD51, DTYMK, IPO11, HAUS3, CDC7, VCP,
SMU1, GINS1, MAD2L1, VARS1, PSMA7, CNOT3, INTS11, SPC25, SPC24, PLK1, RPL11, RPS3, ANAPC10, RRM1, PCNA, BCL2L2-PABPN1, YRDC, RPL19, CSE1L, XAB2, EIF1AX, UBA52, RPS16, PRELID1, SARS1,
SF3B6, NEDD1, PHB1, PSMB6, RPS12, KIF23, H2BC7, GINS2, NAA50, COPB2, LYRM4, SRSF3, RPSA, RPS7, NSF, KIF11, ARIH1, KANSL2, CDC27, TICRR, INTS6, TCP1, SRSF2, SNW1, RPL3,
RBMX, UBTF, CLP1, UBE2M, ALG11, NARS1, COPZ1, ATP6V1B2, CRNKL1, MAT2A, ECD, LCE1E, SF1, TONSL, LSM2, ACTR2, IARS1, PFDN6, CCT6A, RCC1, ITGB5, MARS1, WDR70, CDC45, RPL30,
SLC9B1, COPS5, CDC16, GTPBP4, RBX1, PHB2, CKAP5, FAU, POLD1, POLR2F, NUP85, MCM7, NUP50, MFAP1, GRPEL1, KRTAP4-12, CCT8, MIS12, CCNK, DDX56, TSR2, ACTR10, PSMA2, FAM86B1, TIMM23,
RANGAP1, POLR2C, GSPT1, DHFR, CDC23, POLR2H, CDC20, ABCE1, COPB1, RPL32, SNRNP27, PRIM1, ACTL6A, HINFP, DDX6, SEC61A1, SEC13, DARS1, SMC4, DDB1, VPS28, CTCF, NCBP1, WDR43, PCBP1,
RPL10A, RPLP1, LSM3, SF3B3, SF3A3, PKMYT1, CPSF3, EIF3F, RPL7A, PRPF8, PRPF31, POLR2B, EFTUD2, RPA2, IGBP1, HAUS4, RPL27A, PSMB5, RPS21, WDR33, NAA15, AARS1, PSMC4, DONSON, PSMD6,
TSG101, TTC27, DMAP1, NXT1, KAT8, TUBA1B, CHMP2A, PAFAH1B1, NAPA, SRSF7, EXOSC4, NUP155, THOC5, ZBTB35, RTF2, PSMD11, KPNB1, CHMP6, TRAPPC3, H2AC14, SRBD1, SUPT16H, NUP93, UROS, EIF1,
INTS9, PPIL2, NKAP, RPS5, NUBP1, MTBP, CDK9, DHX9, YARS1, DHX15, LSM4, NCAPG, CAPZB, SDE2, RPL24, ACTR6, XPO1, HNRNPK, ALG1L1P, RPL31, POLR2G, PSMC5, RUVBL2, MCM2, PRAMEF5,
RRN3, ANAPC1, RPL36, LSM7, CIAO3, FDX2, EIF3B, RPL7, SNRPD2, USP39, POTEM, RBBP8, SMARCA5, SKAP2, SEC62, RPL8, RPS13, BCAS2, POLR2K, PSMC3, TNPO3, NPLOC4, RPL38, SLU7, DUT,
PPP4C, PSMA5, SDAD1, EIF3D, CDC26, ORC5, EIF3I, CSTF2, SRSF1, ATP6V1C1, HAUS1, TTC1, EXOSC6, HNRNPC, ATP6V1E1, SKP2, INTS4, BCL2, CHMP7, XRCC6, LUZP6, EEF2, GINS4, RPS14, NHLRC2,
TARS1, KRTAP5-10, SNUPN, NAMPT, NELFCD, RPL5, EAPP, RNF4, PSMB2, KPNA2, CDT1, PFDN5, EIF2S3, MCM5, EIF6, RACGAP1, SFPQ, H3C13, BRF2, SNAPC4, KIN, EIF3A, POLA2, LTO1, PSMB4,
PPP1R10, GOLGA6A, RPS2, GUK1, RHOQ, COPA, NSL1, NUP88, ALYREF, WDHD1, PPP1R8, NAA38, RPL17, GOSR2, DDX47, LCE1A, POLR1F, PSMD12, RPL21, EXOSC7, RPL6, CHEK1, CCT5, USP5, AQR,
MAK16, UFD1, RPL12, EIF2B4, INTS2, PSMA4, PSMB7, PRELID3B, GTF2E1, SRCAP, EIF2B3, ATP6AP1, HAUS6, NUDT21, TRAPPC8, PPP1R12A, ATP5F1A, PREB, PFDN1, MCM3AP, ABCB7, HCFC1, SYMPK, RPL7L1, SIN3A,
SNRPB, H2BC13, YBX1, EIF4G2, PAK1IP1, PRC1, RFC5, CARS1, SNAPC1, RACK1, SKIC8, TUT1, TFIP11, MYC, TOP2A, RBMXL1, USPL1, UROD, EIF4A1, RSL1D1, RBM17, CDC123, ANKLE2, PGAM4, HNRNPL,
MCRS1, TANGO6, POLR2D, TXNL4A, STX18, CCNA2, PRPF4, PES1, POLR2L, KARS1, TRMT112, AGAP7P, ARF6, DNM2, POLR2E, UBE2C, SUPT5H, PFDN2, TUBGCP4, SUPT6H, H2BC11, PSMA1, HAUS5, CAB39, AAMP,
U2AF1, PSMD14, EEF1A1, RFC3, CDC42, SART3, ZNG1C, EXOSC9, CCT4, RPF2, GARS1, TOPBP1, CTR9, FECH, NUP160, RAC1, PSMD2, UBB, ELOC, POLD2, ARL2, UBR4, RNF20, POM121C, U2AF2,
PAM16, TMED10, SF3A2, NCAPD2, INTS5, HEATR1, SNRNP200, COPS6, EIF2B2, KRTAP4-11, SNRNP25, SNAPC2, ITGAV, FBXO5, BUB3, HSPD1, YJU2, ARPC4, ANAPC2, RMP64, CPSF2, SAP30BP, SNAPC5, EXOSC2, SEC61G,
PMF1, RPS9, PTPN23, ALDOA, H2BC4, RPL18, WDR7, TRAPPC1, CTNNBL1, U2SURP, SF3A1, NPIPA5, AK6, PSMD3, CPOX, CDC5L, DDX18, TRIAP1, MPHOSPH10, RPL14, SGO1, RPL4, SCFD1, CDC37, UTP15,
MMS22L, CCT7, RPL27, CWC22, CDC6, NUP153, CRKL, TUBGCP2, FPGS, HSP90B1, TRAPPC2, VCY, BOP1, NUP133, ICE1, NUP43, H3C14, MZT1, MED28, ATP5PB, TUBGCP3, DEFB129, PGD, UBA1, NAE1,
ZNHIT2, DUXA, BUD31, RBM25, AHCTF1, RFC4, TUBA1C, PPP1CB, RRM2, SNF8, TSC2, ISCA1, POMP, DCP2, ENY2, CDK11A, PDCD7, PCID2, THOC3, KCMF1, DLD, BIRC5, INTS1, NIFK, SPDL1,
PPIAL4G, BRIX1, SS18L2, THOC1, DHX8, NUF2, WDR82, NSA2, ELL, QARS1, SDHD, MTREX, RPLP0, RBBP5, DDX21, ATP6AP2, ESPL1, EIF3CL, PMF1-BGLAP, CRLS1, CLTC, LARS1, LLPH, TRIM48, NRDE2,
MDN1, RUVBL1, CENPW, GTF2A2, GNL3, PABPN1, CDK7, RINT1, DNAJA3, MRPS10, PHAX, POLR1B, ATP6V0B, SYF2, CCNB1, CEP55, VRK1, GPKOW, TIMM9, KANSL1, RAE1, UTP4, AKIRIN2, TOP3A, TIMELESS,
MOB4, GEMIN5, TOMM22, ACO2, RPS27A, AKR1B15, CIAPIN1, LCE1F, RPL13A, DDX5, MCM6, NELFB, LCMT1, DDX54, GFPT1, DYNC1I2, RNF113A, CPSF1, DAD1, ZZZ3, TERF1, SETD1A, CACTIN, YKT6, ARGLU1,
PTPA, RNPS1, EIF4E, ELP4, ALG2, H2AC17, RPP14, ATP6V1D, EIF2S1, WTAP, MFN2, DYNC1H1, CHAF1A, GBF1, POLR3F, CLNS1A, DPY30, HIBCH, FBL, COPG1, ATP5PD, SPOUT1, ATP6V1G1, ISY1, CCT3,
SLC35B1, DBF4, NUP98, DCTN2, RPL35A, LAS1L, ATP1A1, HSBP1, INTS8, PCYT1A, KIF18A, ELP3, ANAPC4, CUL3, CCT2, DEXI, GTF2F2, RRP12, ADH5, WAC, DDX10, NUCLEOLIN, ELP6, CIT, NUS1,
WDR75, ZNF69, SSX4, 729574, SRP68, KIF14, TRIM49D1, ATP6V1F, ISY1-RAB43, H2BC21, RBBP6, PLGLB2, UTP11, GTF2B, TXNL4B, NIP7, DDX23, TBC1D3F, PRAMEF7, RPS6, RNF103-CHMP3, ADSS2, FARSA, PRAMEF6, H2BC5,
ACKR4, ATP5F1B, INO80, AP2M1, PSMC1, THOC7, ORC1, H2AC20, BOD1L1, SF3B1, POLR2I, DGCR8, CENPM, DHFR2, IMP3, TUBGCP6, RBBP4, BRD4, KRTAP4-2, WDR46, ILF2, KPNA4, DDX41, TBCD, TRMT11,
TIMM13, EEF1G, NUP214, LUC7L3, SPCS3, ATP5MG, DDA1, HAUS7, PLRG1, NDC80, POLE, POLR3A, STN1, THAP1, SLC7A6OS, FBXO7, PRMT1, RNGTT, FARSB, SDHC, TBP, SAP18, GPS1, CNOT7, RSL24D1,
TAF1B, HYPK, SF3B2, SRRT, ERH, TMEM167A, UTP20, ACTR8, SMC2, MED20, ELP5, SUPV3L1, ATP5F1D, MT1E, COPE, ZBTB11, DBR1, GPN1, TFRC, COX17, KIF4A, CDC73, YAE1, TUBG1, DSN1,
SF3B4, KRTAP5-11, DEFB103B, UTP18, DHX16, TXN, NMD3, KANSL3, PSMG3, RPS24, ALG1, DDOST, MRPL45, CSTF3, DDX20, COPS2, GAK, MRPL34, BCLAF1, RPL37, RFC2, NFIB, PPIA, TOMM40, RMI1,
PSMG2, POTEG, RPAP1, RPL28, TADA2A, RPLP2, CCDC82, ARPP19, SAMM50, TADA3, RAD51C, CENPC, CHAF1B, SGF29, PTK2, LIMS3, CHD4, PRPF18, CNTNAP3B, VBP1, KRR1, POP5, PSMD1, NCAPH, FCF1,
MED11, SMC5, SNRNP70, NOP58, LTV1, NAA10, LDHA, SMC1A, USP10, IPO13, FBXW11, ARPC1A, NOP56, NAT10, CLSPN, EPRS1, CSNK1A1, RAD17, GNL2, MAX, E2F3, HMGCR, DSTN, AFG3L2, ATP5F1C,
COPS8, MED6, LSG1, OGDH, BMS1, PPP1R11, RPE, NDUFB10, PRPF38B, INCENP, ZNF730, RPL35, HAUS8, NT5C3A, GOT2, WARS1, MCPH1, WDR5, LONP1, LSM6, ADSL, KNL1, USP37, FAR2, NEDD8,
DDX49, HNRNPU, PSMD4, ANKRD36, MCM3, WDR12, MALL, NLE1, POLD3, PIGC, FAM204A, ZCCHC9, DPH3, RBMX2, SLC25A38, RAMAC, MYH9, EIF3C, CDK12, MCM4, MED7, SNAPC3, TRPM7, BUD23, KRTAP21-1,
DCTN6, LIAS, GGTLC2, PCBP2, CALM2, H3-4, HARS1, EIF5, TBCA, INTS3, OPA1, HNRNPA2B1, CENPN, UBE2D3, NFYB, ELP1, HAUS2, BRD8, TNP1, IFNGR1, UTP6, PISD, RAP1B, UBAP1, EIF2B5,
UBE2V1, GEMIN8, DSCR4, CCDC59, NDUFB9, LEMD2, SUGP1, IFITM3, SPIN2A, SSRP1, COX7B, VPS18, NUDC, NOL7, CIAO2B, NUP62, MEPCE, STRAP, PMPCA, MAD2L2, BRF1, SRP9, GABPA, DLST, ELP2,
ZNF479, DR1, ANGPTL3, SAE1, YEATS4, RPL23A, NVL, TCEAL7, GTF2F1, DHX38, H2BC6, RPL22, BTAF1, EIF5A, TRAPPC5, MIS18BP1, PTPN11, ATL2, EIF3J, RAD21, SEC61B, AP2S1, CSNK2B, RTEL1, UTP23,
PSMC6, FCGR1A, RNF11

Screen: Cell-essential genes in COLO 824
Genes with a Scaled Bayesian Factor (BF) greater than 0 were identified as fitness genes (hits) for this cell line in this CRISPR screen. The modified BAGEL analysis computed gene-level BFs by the sgRNAs by averaging them instead of summing them. A 5% FDR threshold was used.
Cells: COLO 824 (Breast Cancer Cell Line)
Setup: Timecourse, 14 Days
Phenotype: cell proliferation
